# Khellin

Organism: Homo sapiens
Source: Enrichr library LINCS L1000 Chem Pert Consensus Sigs
Set type: genes differentially expressed after treatment with a drug or compound
Resource: https://maayanlab.cloud/sigcom-lincs/#/Download

Up-regulated or higher (247):
A2M ABCB6 ABCG2 ABHD11 ACTG2 ACTN4 AHNAK2 AKAP1 AKR1B10 AKR1C1 AKR1C2 AKR1C3 ALOX15B ALOX5 AMMECR1 ANGPT1 ANXA10 AQP3 ARFIP1 ARG1 BARD1 BBOX1 BCHE BHLHE41 BRD8
C3 CA8 CALML3 CARHSP1 CASP10 CCNG2 CD44 CD59 CDC45 CDH6 CDS1 CEACAM1 CEACAM5 CELSR1 CFI CHL1 CHST1 CLEC2B CLIC4 CNOT4 COG7 COL1A2 COL3A1 COL7A1 CORO2A
CP CRYBG1 CTSC CXADR CXCL12 CXCL14 CYBRD1 CYP4F3 CYTL1 DCLRE1C DDX3Y DDX42 DENND1B DHCR7 DIO2 DMD DNAJC1 DSP DTX4 EIF1AY ELF3 EMID1 EMP2 EPS8 ESR1
ETNK1 FBN2 FCGBP FCGR2B FGFBP1 FN1 FRY FXYD5 GABRP GCLC GDE1 GPX2 GRP GYPC HELLS HLA-DMB HLA-DQA1 HOPX HPGD HSPA14 IARS2 ICAM3 ID4 IFRD2 IGF1
IKBKE IL15 IL27RA IMPA2 INAVA ISLR ITIH5 KHDRBS3 KIAA0753 KIF20A KLF5 KLK10 KLK5 KRT14 KRT15 KRT17 KRT18 KRT5 LCN2 LGMN LITAF LMO3 LMO4 LPAR6 LPIN2
LY6E MAF MAFB MAGEA12 MAGEA3 MAGEA6 MAP9 MARCKS MAST2 MCM10 MIA MICU2 MIPEP MMP7 MMP8 MMP9 MOXD1 MREG MRPL57 MSMB MUC5AC MYC NARF NFATC3 NFE2L3
NPIPB3 NR2F2 NUP85 OAT OSR2 OXTR PAF1 PCNA PCP4 PCSK5 PDCD6 PDLIM4 PELI1 PER3 PLAC8 PLAT PLPP1 POGLUT2 PPL PRELP PSMD11 PUF60 RAMP1 RBM6 RBPMS
RETREG3 RFC3 RIPK4 RPP38 RPS6KA3 RRM1 S100A2 S100A8 S100A9 S100B S100P SAT1 SCRG1 SELENBP1 SELENOP SELL SERPINA1 SERPINB5 SERTAD3 SFRP1 SFTPA2 SGCE SHMT1 SLC2A1 SLC34A2
SLCO3A1 SLPI SMAD1 SPAG16 SPARC SPINK5 SPINT2 SPTLC2 SREBF1 SSBP2 SSX1 STK10 STOM SULT1A1 SULT1A2 SYT17 TACSTD2 TCN1 TENM1 TES TFAP2C TFPI TGM1 TIMP3 TKT
TMPRSS4 TMT1A TMX2 TNFAIP8 TNFRSF21 TNIP1 TSPAN4 TXN TXNDC15 UBAP2 UBQLN2 UQCRH VPS13A WFDC1 WNT5A WNT5B WT1 XPO7 YIPF6 YME1L1 ZC3H13 ZMYM2

Down-regulated or lower (246):
SUPV3L1 BAG3 CAPN2 SERPINI1 PHYH GLUD1 LEFTY1 DEPTOR RGS4 FAM50A GATA6 ECHDC1 FBXO21 HBEGF SNX6 CHAC1 RIMS3 KIF5C PCBD1 ATP6V0E2 AVEN CST3 TEK CADM1 ALDH2
FBLN1 DECR1 MOCOS PHACTR2 ANAPC13 ASNS MTIF2 EGR1 ZIC1 IDH3A JCHAIN XPNPEP1 NR3C1 SERPINF1 REG1B ITFG1 ARL8B SAMHD1 ATP13A3 VWF HIGD1A PENK LRRC15 CST1 GPC3
LYZ HP DNAJC6 PTGDS MYL1 PLCB1 CST7 GSDME PCSK6 ACTC1 REPIN1 GJA1 PTHLH OAZ1 TPD52L1 CLCN4 ADO EHD4 QKI PRKAR2B STC2 SPOCK1 BIN1 TCF4 TRIB3
ZNF22 CHRNA1 PSAT1 RRAGD IL13RA2 TPST2 TNNI1 GZMB PLXNA2 FXR1 CDC20 ABCA8 GATM PTPRK SMYD3 PLIN2 IDO1 SMC6 PTGIS ACTA1 GPD1L FLT3 TTC39A DLK1 RPF1
AKR1B1 LGALS1 PPP1R3C RGS5 HCLS1 NDUFAF4 SHTN1 TBC1D9B HEXB GZMK ACTN2 IL32 TTN AGT EFHD2 KCNK3 CKMT2 DHDDS HTATIP2 WASF1 MRPS16 MEX3D ELN NAV3 CD8A
RASSF4 RBP1 RCAN2 MEIS2 RBM34 HBB CDV3 DDIT3 CD2 PLPPR1 BABAM2 RTL8C BUB3 LBP NRGN RASSF2 PDE4DIP TSPO STMN2 RHOBTB3 SFXN3 SLC5A6 TNPO1 HEBP2 THBD
GALNT1 EPHB2 CAPN3 CDO1 CD9 CFD CAPG NKG7 FERMT2 LHFPL2 HLX NPDC1 BIK NCOA4 HAS2 PLAAT3 MMD IGFBP1 RAP1GDS1 GLCE CD93 RHOB RGCC TPD52L2 UCK2
SORBS3 DPYSL2 STK39 PRF1 GZMA MRPS22 RUVBL1 SNRNP27 PAPOLA ANO3 BEX1 PPBP TBX3 ZNF423 NCALD SLC38A1 TP53I3 ACOT9 SNX3 WASF3 HDDC2 MFAP2 FXYD2 EFHD1 ATP2B2
ATP2A2 CPB1 ASAP2 CACYBP NDRG4 CALB1 LAMP2 TLK2 CKM TNNC1 MXRA7 CRYM TJP1 SERPINB2 VLDLR EPB41L4B CPE SOAT1 AURKB CLU HSPB8 CPT1A EFEMP1 PRKAG2 MAP3K5
MID1IP1 ERBB4 ADAMTS1 MYL6B ME2 SLC7A7 PDZK1 ADA MPP1 COMP SNX7 DCXR MS4A3 MN1 GPX1 RNH1 NUPR1 SERPING1 CACNA2D2 ACAT1 ZEB2
